Gene list: CPC013 PC3 6H-BRD-K69569876-10.0
Species: Homo sapiens
Database: Enrichr library LINCS L1000 Chem Pert
Set type: genes differentially expressed after treatment with a drug or compound
Resource: https://clue.io/

Up-regulated or higher (23):
ARHGAP19, ATP2A3, BRD3OS, C2CD5, CHAC1, CHML, CLCNKB, COCH, CTBP2, DECR2, HUNK, HUS1, IMPG1, ITGA4, LOX, MARS1, PADI3, PPP1R14B, SIGLEC8, SPICE1, TAPBPL, WASHC3, ZNF10

Down-regulated or lower (18):
- CREBBP (CREB binding lysine acetyltransferase)
- EHMT1 (euchromatic histone lysine methyltransferase 1)
- CSNK2A1 (casein kinase 2 alpha 1)
- CLDN18 (claudin 18)
- GHITM (growth hormone inducible transmembrane protein)
- BLOC1S1 (biogenesis of lysosomal organelles complex 1 subunit 1)
- MMP1 (matrix metallopeptidase 1)
- IGFBP1 (insulin like growth factor binding protein 1)
- GBE1 (1,4-alpha-glucan branching enzyme 1)
- CALM1 (calmodulin 1)
- GFAP (glial fibrillary acidic protein)
- DYRK1B (dual specificity tyrosine phosphorylation regulated kinase 1B)
- HESX1 (HESX homeobox 1)
- NOP14-AS1 (NOP14 antisense RNA 1)
- CENPS (centromere protein S)
- MELK (maternal embryonic leucine zipper kinase)
- MTFR1 (mitochondrial fission regulator 1)
- CCL5 (C-C motif chemokine ligand 5)
